Organism: Homo sapiens
Source: Enrichr library L1000 Kinase and GPCR Perturbations
Set type: genes differentially expressed after knockdown, knockout, mutation or overexpression of the named gene
Resource: https://clue.io/

Up-regulated or higher (300):
HS3ST3B1 FAM174B WIPI1 OGFOD3 CCAR2 MTMR7 GALR1 OR7E87P SDS ZNF787 ZNF7 RPL7 ENGASE SLC22A11 WNT3 FAM90A1 PCDHB17P LCOR KLHL4 NEUROG2 NDST3 BPESC1 MYO7B FAM20B SH3GLB1
NT5C2 FLJ11292 VPS9D1 PTTG2 CDHR2 ZNF480 CYRIB TSR3 ADGRL4 PACS1 SOX18 HYI TBX6 ADRA1A OBSL1 SLC38A10 IFNA2 ZNF157 ADAM3A MLNR NCOA2 GPR135 CSF3R ETAA1 FRYL
ZPR1P1 NPHP1 ZNF696 FBXO4 TNP2 KCNK13 SIKE1 ZNF205-AS1 ZNF141 CCDC121 TMA16 ZXDB SHOX2 TAS2R8 LOC100287483 CHRNB3 TOB2 PPIAL4A CDC73 ELOA2 PRO2012 SPR NAG18 PIP4K2C EPHA5
F2RL2 ZNF780B MGC4859 MTAP GH2 NR1H2 MNAT1 DSG2 CRYBA1 FABP2 CYLC2 FBXO42 OR2F2 CYSLTR1 ADCY9 SFXN3 SLC2A4 ATP10A NR2C2 TRIM33 NR1H4 ZNF778 ASMTL-AS1 CNTN5 IZUMO4
SIX5 ASIP NCLN DUSP21 SYCE1L AFAP1 TBR1 DOP1A BACH2 GCM2 ZNF695 BTG4 CSH1 NTRK1 TLL1 RBMXL2 SYT17 MED22 ADAMTS20 ADCY10 BPNT1 CCPG1 SERTAD2 CPN1 LPCAT4
GADD45A TAL1 TEC ZNF770 VEZT ZNF221 GABRR1 BCO1 BAHD1 OR2B2 VASH1 PNRC1 NCAM1 AASS CSH2 MYF5 MEG3 BTBD8 ZNF821 MAPKAPK2 LOC441204 MUSK SSH3 ZNF287 ZNF493
RPL8 LOC100272216 GNRH1 CD63 FAABTP RNF17 HEATR6 GRK4 SPIDR ZNF362 SEMA3F POU1F1 ETFDH SMAD5-AS1 PKD2L2 ITIH3 CHRNB4 CPD ZNF354A THYN1 RPL37 NABP1 DBT DCAF13 DKFZP434C153
OR11A1 CCDC181 MAU2 FCGR1A SNAPC4 SPICE1 GPER1 MRTFA CDH8 KRTAP9-9 NSA2 JCAD GRIP1 PRO2964 AKAP6 FAM106A ULK1 ADM2 DELEC1 ZNF467 CATR1 ZHX3 TRIM52 ADAM23 HLA-DMA
L3MBTL1 GADD45GIP1 MMP27 NDST1 KLRG1 OAZ1 KCNA2 LILRP2 NR2E1 TMEM8B CEACAM4 LOC100127886 MTRF1L FOXF1 GOLGA8A ZFAND3 ZNF355P RXRG ANKRD36BP2 MARS1 GP6 IFNA16 LRFN3 RAD21L1 RFX3
HDAC11 SEC24B CNKSR2 TRPC7 EXOSC1 HTR2C FRS2 KPNA5 GRIN2D MBD2 LINC00588 GON4L LOC145678 TP63 TEX12 RAVER2 IFNA5 TAS2R9 KRTAP4-7 CLCA3P FRMD4B KHDC4 RABEP1 MTCL2 PLPPR4
ABL2 METTL22 CTAGE11P USP53 LINC01587 TRMT44 LOC1720 SOS2 RTL8C ZNF224 VPS39 MYO5A NBR2 FOXD3 RAD50 FAM13C CACNG3 TTTY2 METTL1 PDE6C SEC31B TPT1 GNGT1 AVIL UBTD1
ADRA1B RRN3P1 KLRA1P KCND2 CYLC1 ITGB1 SMIM8 ZNF674 HIF3A BRD1 SPATA31F2P MYB GCNT4 UBQLN3 GABRB1 TMOD2 FAM186A KAZN ZNF749 PTH SNTG2 OPN1SW CYP4F11 TEX15 DBF4B

Down-regulated or lower (300):
ACADS, ACKR5, ACTR5, ADAM19, ADIPOR1, ADPRM, AGMAT, AKAP8, ALG6, ALKBH4, ANKRD26, AOC4P, AOPEP, API5, APOLD1, AQP2, ARHGAP11A, ARL3, ARMC6, ARR3, ASAP3, ATAD3A, ATOSB, ATP2C2, ATP6V0A4,
ATXN7L1, B4GALT2, BARX2, BCAS4, BIRC5, BNIP1, BUB1, C14ORF56, CACFD1, CALM1, CATSPERZ, CBLB, CBR1, CCDC106, CCDC28B, CCL17, CCNO, CCNT1, CD1C, CD38, CD70, CD82, CDC25A, CDKN1C, CDKN2B,
CFAP20, CFAP70, CHD7, CHRNE, CLCN1, CLCN5, CLCNKB, CMC2, CNPY4, COA1, COLEC11, COPS7B, COX4I1, CRK, CRY2, CSK, CSNK1G2, CSTF2, CTNS, CTSV, CWF19L1, CYP20A1, CYP24A1, DCAF17, DRICH1,
E2F1, EBP, EEF1AKMT2, EIF2B1, ELAVL3, EML1, EML3, ENO2, ENOPH1, ERAL1, EXO1, EXOG, EXTL3, FAM162A, FANCC, FBRS, FBXO40, FER, FGF6, FHL3, FLNB, FOXM1, FTSJ1, FZR1, GABPB1,
GALK2, GART, GAS2, GCN1, GCNT3, GDF15, GINS3, GIT1, GLE1, GLI1, GNA11, GNB1L, GNL3LP1, GP1BA, GRTP1, GTF2A2, H2AJ, H2BC11, HAND2, HAP1, HAUS5, HJURP, HMGB3, HUNK, HUS1,
IGHG1, IKZF4, IMMT, INPP5B, INPP5E, IPO7, ITGAE, JPH2, KARS1, KCNH4, KCNK7, KDM5C, KIF1C, KIR2DL2, KIR2DS5, KPTN, KRT37, LAMTOR5, LCMT1, LHX5, LINC01711, LMO7, LOC100129648, LOC254896, LOC646934,
LOC80054, LRRC20, LRRFIP2, LTBP2, MADCAM1, MAP3K10, MAP3K2, MATCAP2, MCRS1, MCTS1, MED31, MEN1, MGAT5, MIA, MIA2, MIEF1, MIS18A, MLEC, MRM1, MRPS7, MTHFR, MTNR1B, MYCN, MYL10, NAGLU,
NCAPH, NDUFS6, NEIL3, NTSR1, NUDCD3, NUP160, OGDH, OGFOD2, OR7E47P, ORMDL2, OSGEPL1, OSM, PAQR4, PCNX1, PDE11A, PEG10, PFN1, PGK1, PHOX2A, PIK3C2G, PLCB3, PLEK2, PLOD3, PMM1, PMM2,
POGK, POLDIP2, POLQ, POM121, POU6F1, PPFIBP2, PPP2R5D, PRDM4, PSD4, PSMD7, PSME4, PTGER3, PUF60, RAB20, RAD51D, RAF1, RECQL5, REM1, RFC4, RGS3, RHOV, RIMS2, RIN1, RIPOR1, RNASEH2A,
RNF141, RPS20, RRM1, RRM2, RRP7A, SAYSD1, SCAPER, SCEL, SCN1B, SEMA4F, SEMA4G, SEPTIN10, SEPTIN11, SERHL2, SF3B3, SFT2D2, SGK2, SIRPB1, SKA1, SLC12A4, SLC35B1, SLC35C1, SLC37A1, SLC38A12, SMAD4,
SMPD1, SMYD5, SNED1, SP2, SPHK2, SPP2, SS18L2, STARD8, STK11, STX3, SUCLG1, SYT2, TACC1, TAF10, TAOK2, TECR, TEX261, THOC1, THTPA, TIMM10, TLCD3A, TLR6, TMEM109, TMEM238L, TNFRSF1A,
TRAF2, TRAPPC12, TSR2, TUBG2, UBE2E3, UBE2M, URGCP, USP39, UXT, VWA1, WDCP, WDHD1, WDR4, WDR76, WIPF1, WNT16, WNT8B, ZBTB39, ZC3H7A, ZDHHC18, ZDHHC6, ZNF3, ZNF32, ZNF385D, ZNF8

Gene set: ANO1 knockdown 96h A549
